Organism: Homo sapiens
Source: Enrichr library L1000 Kinase and GPCR Perturbations
Set type: genes differentially expressed after knockdown, knockout, mutation or overexpression of the named gene
Resource: https://clue.io/

Up-regulated or higher (300):
HOXC11, CALCR, PTCH2, NIPBL, FSTL4, USP27X, ZNF343, DHX34, INHBE, ASIC2, CEBPG, FSHR, FFAR3, GAD2, ANO2, MRE11, PRKCG, FGF21, ARK2N, NOS1, ADCY2, CDC5L, PDE1B, CAMK2A, PRKCE,
HTR1B, HHLA1, CAMK1G, SH2B2, ZNF7, SPTBN4, PID1, PURG, GAP43, ASCL3, ELL, APBA1, GPR3, ZNF180, PDIA2, TBX5, CFAP46, ST3GAL5, GPX5, OR2H1, TP63, RBPJL, TSGA10, SIK2, ZNF695,
DUSP21, TRAPPC6A, LGALS13, NR6A1, KCNE2, URB1, ABHD6, LETM1, NEU3, GRID2, CRYBB1, TEX28, HMGB3, LOC100131510, RARB, SLC4A5, MSRA, SEMA7A, EYA3, TEX15, ATG10, LENEP, BTG4, DOP1B, LY6G5C,
THRB, LOC100130331, OTOF, SSTR4, TMEM8B, PRR14L, NFKB2, FRMPD4, KCNC1, CRHR2, ZNF460, HECW1, CDC123, OR10H3, HCG9, ARHGEF15, ATRX, FANCE, MBD1, FAM182B, GABRA4, OR7E156P, LOC730227, HEYL, ZNF154,
DUS2, CHD5, IZUMO4, MAPK8, MIP, TRMT44, BRSK2, G6PC2, BMP10, DGCR8, SLC6A5, HCN4, RPS24, MTFR1, RPL7, ZNF576, SREK1, HYDIN, TSNAXIP1, PRDM12, IL1B, INCENP, RBMY2FP, LOC92249, RAD52,
CERNA1, ZNF480, GBX1, DSCR4, RUNX2, B3GALT2, SLC30A3, ZNF839, INTS13, TSSK2, GRM7, KIF17, TAS2R14, CCKAR, OR7E19P, SCN8A, ODAD2, IL19, AVPR1B, SOCS7, TSSC4, TBXA2R, CDK2AP2, SLC6A1, KMT2D,
GTPBP1, PRDM14, KRT12, ZNF235, NCR2, PRDM11, GRIN1, ALPI, ADRB3, B3GALT5, SLC22A14, RCVRN, NPFF, NUDT7, SLC24A2, TAPT1, CASP10, EMC1, ATXN8OS, CEACAM3, HAUS7, UBC, RFX3, WDR73, NEUROG1,
CNGB1, KIR2DL4, IL33R, STX2, GCK, RBM48, TBC1D2B, IL25, FCAR, BCL2L10, PAX1, ADH5, TRPC2, GDAP2, TAF4B, KIF25-AS1, CEP57, TXLNG, LZTS1, LOC100506571, SPATA2, LY6G6E, ZNF132, TULP2, ZNF287,
USP29, MAPK4, KCNH1, GRK4, LIMK2, RPL9, GRM2, SIAH1, RPS6KA6, SBNO1, ZNF160, DLGAP1, RARG, BBS9, RPS28, ARHGEF4, GALR2, XIAP, CPEB3, GCNT4, CCZ1, KRT75, KCNIP1, PRKN, MAP7D3,
ACKR2, TUBA4B, ACTL7A, CACNG3, CHAT, PRO2964, BRS3, GNB1L, PHF24, ABCD4, BCKDHB, CEACAM4, EIF4E, KCNQ3, OR1D2, ESS2, ADAM22, DDX52, KCNA4, ATP2B3, CLOCK, GLI2, H3C12, CA7, DAGLA,
TACR1, CCDC33, TUBA8, CLDN17, TEC, CEP41, HAO1, KRTAP2-4, NEURL1, TAF9, OR1E1, ZNF322P1, HCG4B, SRF, CYP2U1, LAS1L, CFAP70, IL3, IMPG1, TOB2, TNFRSF4, GATA2, SPIDR, COL5A3, SNX13,
ZNF324, PRPS1L1, SEC14L3, REL, SPIN2A, PDE6A, TRPV5, PCDHGA1, C3orf36, OR1F2P, WHR1, ACVR1B, A4GNT, NCKIPSD, RRP8, BMP3, SAG, PPP1R15A, OR2S2, CTIF, PDE1C, SMIM8, SIN3B, MYO9B, PRPF4

Down-regulated or lower (300):
A4GALT AARS1 ABCC10 ACADVL ACTR1A ADAM19 ADAMTS7 ADAMTS8 ADGRL1 ADI1 AKAP6 AKIRIN2-AS1 AMN ANAPC13 ANK1 ANXA7 AOC4P APBA3 APC2 ARHGAP1 ARHGAP5 ARHGEF10L ARHGEF11 ASAP3 ATF7IP
ATIC AVP BARD1 BID BLVRA BPESC1 C13ORF41 CABP2 CBLB CCDC82 CDC25A CDH15 CEACAM21 CEMP1 CENPO CERS2 CES1P1 CFAP410 CHMP4A CHRD CLCN1 CNPY4 COL5A2 COPB2 COPS7B
CPLX2 CRYGC CXCR3 CYCS CYP20A1 CYP2W1 DAZAP2 DBR1 DHRS12 DNAJC8 DPYSL2 DRD4 DYRK1B EDEM1 EFEMP2 EIF2AK2 ENOSF1 ENTPD2 ENTR1 EPHA1 EXD3 EXOG EXOSC2 EXOSC9 FAM66D
FAT1 FECH FILIP1L FKBP15 FMO6P FN1 FOXL1 FPR2 GATA1 GDF15 GGA2 GLE1 GLRA1 GMPPA GNA11 GNAI3 GORASP2 GPR107 GPR32 GPR85 GTF2E2 GYPE GZMH GZMM HABP4
HAND2 HCN2 HDAC5 HIC1 HIP1R HNRNPA3P1 HOXA4 HOXB3 HSD17B10 HSD17B11 HSPA8 HSPB2 HTR6 ID2B IDH1 IFNA2 IKBKE INSRR ITGB3 JPH2 KCNC2 KCNJ13 KIAA0040 KIAA0586 KIF1C
KIF20B KIFBP KLHL1 KRT3 KRT8 KSR1 LAMP1 LHX5 LIM2 LIMD1 LOC100127886 LOC100131532 LOC100294145 LOC644450 LPGAT1 LRP1 LUC7L2 MADD MAFK MAP1B MAPK13 MCFD2 MED8 METTL25B METTL5
MEX3D MGC4859 MIIP MLH1 MLL4 MROH9 MRPS18A MTR MYEF2 MYF5 NAGLU NECTIN1 NELFB NEU2 NGB NIN NIPSNAP1 NOL8 NOS3 NPAS1 NPHS1 NSL1 NTN3 NXN OCLM
OGDHL OGG1 OR10C1 OR2H2 OR3A2 PACC1 PAK2 PCBP3 PCMT1 PFKL PFN1 PGM1 PHF2 PIGQ PIK3CG PKD2L2 PLIN2 PODXL2 POLG POLR1D PPARA PPIAL4A PPY2P PRKCA PSEN2
PSMB5 PSME1 PSME2 PSPN PTPRS PXN PYCR1 QSER1 RALGDS RASA3 RBBP9 RERE RGS11 RPL22 RPS2P45 RRBP1 RRP1B RTEL1 SARDH SCIN SCNN1G SDC1 SDHB SERGEF SGCD
SGPL1 SH3BGRL3 SHLD2 SIGLEC8 SIX5 SLC11A2 SLC16A3 SLC16A8 SLC24A1 SLC25A42 SLC26A1 SLC35B1 SLC44A1 SMAGP SMIM2 SNAPC5 SOX1 SOX14 SPG21 SQSTM1 SRRT ST3GAL2 STAMBPL1 STK25 STK38
SULT1A2 SUN2 SYDE1 TACSTD2 TADA3 TBC1D22B TBC1D29P TBX4 TCF25 TCF3 TCHH TCL6 TIMP1 TLE6 TMCO1 TMEM121 TMEM248 TMEM63A TNFRSF13B TNXB TRAF2 TRAV8-3 TRBV10-2 TREH TRGV5
TRIM14 TRIM27 TRPM1 TUBA1A TUBD1 UAP1L1 UBR4 UFSP2 UNC93A VILL VSX1 WASHC3 WNT8B XYLB ZBED2 ZBP1 ZBTB22 ZDHHC18 ZNF234 ZNF280A ZNF512B ZNF696 ZNF783 ZNF821 ZSCAN12

Gene set: ABL1 knockdown 96h HEPG2
